LJP009 A549 24H-PD-0325901-0.37
Homo sapiens, Enrichr library LINCS L1000 Chem Pert

Set type: genes differentially expressed after treatment with a drug or compound
Resource: https://clue.io/

Up-regulated or higher (36):
- CFB (complement factor B)
- SERPINE1 (serpin family E member 1)
- EFNA1 (ephrin A1)
- ATP1B1 (ATPase Na+/K+ transporting subunit beta 1)
- CRYAB (crystallin alpha B)
- TXNIP (thioredoxin interacting protein)
- GADD45B (growth arrest and DNA damage inducible beta)
- RASSF2 (Ras association domain family member 2)
- SPINK2 (serine peptidase inhibitor Kazal type 2)
- PDZK1IP1 (PDZK1 interacting protein 1)
- TSKU (tsukushi, small leucine rich proteoglycan)
- SULT1A1 (sulfotransferase family 1A member 1)
- PXDN (peroxidasin)
- ASS1 (argininosuccinate synthase 1)
- COL4A1 (collagen type IV alpha 1 chain)
- SPON2 (spondin 2)
- DEPP1 (DEPP autophagy regulator 1)
- EFEMP1 (EGF-like fibulin extracellular matrix protein 1)
- SOX4 (SRY-box transcription factor 4)
- C6orf62 (chromosome 6 open reading frame 62)
- GSTA1 (glutathione S-transferase alpha 1)
- SYNPO (synaptopodin)
- SYNGR3 (synaptogyrin 3)
- RBKS (ribokinase)
- SELENBP1 (selenium binding protein 1)
- ANXA4 (annexin A4)
- COL1A1 (collagen type I alpha 1 chain)
- HMOX1 (heme oxygenase 1)
- ACKR3 (atypical chemokine receptor 3)
- YWHAE (tyrosine 3-monooxygenase/tryptophan 5-monooxygenase activation protein epsilon)
- CLU (clusterin)
- ABHD4 (abhydrolase domain containing 4, N-acyl phospholipase B)
- IL32 (interleukin 32)
- MYO6 (myosin VI)
- RTN2 (reticulon 2)
- MTMR11 (myotubularin related protein 11)

Down-regulated or lower (29):
- BRCA1 (BRCA1 DNA repair associated)
- CCL2 (C-C motif chemokine ligand 2)
- CCND1 (cyclin D1)
- CDC6 (cell division cycle 6)
- CLDN10 (claudin 10)
- CLEC11A (C-type lectin domain containing 11A)
- CRISP3 (cysteine rich secretory protein 3)
- CTNNAL1 (catenin alpha like 1)
- CXCL1 (C-X-C motif chemokine ligand 1)
- CXCL8 (C-X-C motif chemokine ligand 8)
- DUSP4 (dual specificity phosphatase 4)
- DUSP6 (dual specificity phosphatase 6)
- ETV5 (ETS variant transcription factor 5)
- GGCT (gamma-glutamylcyclotransferase)
- HES1 (hes family bHLH transcription factor 1)
- ID1 (inhibitor of DNA binding 1)
- IER3 (immediate early response 3)
- KLK10 (kallikrein related peptidase 10)
- KLK11 (kallikrein related peptidase 11)
- NPY (neuropeptide Y)
- PAEP (progestagen associated endometrial protein)
- PHGDH (phosphoglycerate dehydrogenase)
- RAP1GAP (RAP1 GTPase activating protein)
- RFC2 (replication factor C subunit 2)
- RGS4 (regulator of G protein signaling 4)
- S100A12 (S100 calcium binding protein A12)
- SPRY2 (sprouty RTK signaling antagonist 2)
- STEAP1 (STEAP family member 1)
- TSPAN8 (tetraspanin 8)
